CPC009 HEPG2 6H-BRD-K17739445-10.0
Homo sapiens, Enrichr library LINCS L1000 Chem Pert

Set type: genes differentially expressed after treatment with a drug or compound
Resource: https://clue.io/

Up-regulated or higher (42):
ABCA1 KIAA0319L CYP2R1 RTN3 AASS NPHP4 CCND2 CASKIN2 ECPAS CACNG5 INF2 DPYSL4 CDX1 FGFR4 MSX1 TBC1D1 TBP HNRNPDL CLN3 PIN1P1 BAHCC1 NUP214 SLC5A6 ATP2B1 DTNA
NRG1 MSRA LILRA6 CACNG4 KCTD14 ING1 CYP51A1 ADCY9 SRCAP ATXN10 EP300 ZNF329 RAB27A AAK1 CD81 BFSP1 WASHC3

Down-regulated or lower (34):
- ANGPTL4 (angiopoietin like 4)
- NBR1 (NBR1 autophagy cargo receptor)
- PTPRA (protein tyrosine phosphatase receptor type A)
- AQP8 (aquaporin 8)
- TNFRSF4 (TNF receptor superfamily member 4)
- CDC42 (cell division cycle 42)
- DDX19A (DEAD-box helicase 19A)
- ADGRF5 (adhesion G protein-coupled receptor F5)
- MAP2K2 (mitogen-activated protein kinase kinase 2)
- PAGR1 (PAXIP1 associated glutamate rich protein 1)
- MELK (maternal embryonic leucine zipper kinase)
- DHRS2 (dehydrogenase/reductase 2)
- KCNK7 (potassium two pore domain channel subfamily K member 7)
- BET1 (Bet1 golgi vesicular membrane trafficking protein)
- COPE (coat protein complex I subunit epsilon)
- TJP1 (tight junction protein 1)
- CASP10 (caspase 10)
- CDC45 (cell division cycle 45)
- HSPA13 (heat shock protein family A (Hsp70) member 13)
- BABAM2 (BRISC and BRCA1 A complex member 2)
- PPP1R17 (protein phosphatase 1 regulatory subunit 17)
- CPEB3 (cytoplasmic polyadenylation element binding protein 3)
- ISL1 (ISL LIM homeobox 1)
- PGRMC1 (progesterone receptor membrane component 1)
- C6orf62 (chromosome 6 open reading frame 62)
- SNTB2 (syntrophin beta 2)
- NCR3 (natural cytotoxicity triggering receptor 3)
- GABRA4 (gamma-aminobutyric acid type A receptor subunit alpha4)
- MTMR7 (myotubularin related protein 7)
- BCL11A (BCL11 transcription factor A)
- RECK (reversion inducing cysteine rich protein with kazal motifs)
- SEC61A2 (SEC61 translocon subunit alpha 2)
- HMGCS1 (3-hydroxy-3-methylglutaryl-CoA synthase 1)
- ITGA2B (integrin subunit alpha 2b)
